Organism: Homo sapiens
Source: Harmonizome dataset Tahoe Therapeutics Tahoe 100M Perturbation Atlas
Set type: drug perturbation
Association: gene-drug perturbation associations by differential expression of gene following drug perturbation
Measurement: gene expression by RNA-seq

Increased expression (100):
- AKAP12 (A-kinase anchoring protein 12)
- SDK1 (sidekick cell adhesion molecule 1)
- HIF1A (hypoxia inducible factor 1 subunit alpha)
- GLCCI1 (glucocorticoid induced 1)
- GPRC5A (G protein-coupled receptor class C group 5 member A)
- PTPN12 (protein tyrosine phosphatase non-receptor type 12)
- RNF145 (ring finger protein 145)
- SIK3 (SIK family kinase 3)
- FHIP1A (FHF complex subunit HOOK interacting protein 1A)
- TFPI (tissue factor pathway inhibitor)
- HSP90AB1 (heat shock protein 90 alpha family class B member 1)
- RPS12 (ribosomal protein S12)
- RPS6KA3 (ribosomal protein S6 kinase A3)
- PDGFA (platelet derived growth factor subunit A)
- WAC (WW domain containing adaptor with coiled-coil)
- PELI1 (pellino E3 ubiquitin protein ligase 1)
- STK38L (serine/threonine kinase 38 like)
- RPS8 (ribosomal protein S8)
- RPS6 (ribosomal protein S6)
- GAPDH (glyceraldehyde-3-phosphate dehydrogenase)
- NFAT5 (nuclear factor of activated T cells 5)
- ZNRF1 (zinc and ring finger 1)
- RPL17-C18orf32 (RPL17-C18orf32 readthrough)
- RAB27B (RAB27B, member RAS oncogene family)
- PNISR (PNN interacting serine and arginine rich protein)
- CTNND1 (catenin delta 1)
- NPC1 (NPC intracellular cholesterol transporter 1)
- MT2A (metallothionein 2A)
- VMP1 (vacuole membrane protein 1)
- RICTOR (RPTOR independent companion of MTOR complex 2)
- NEK7 (NIMA related kinase 7)
- OGA (O-GlcNAcase)
- PRRC2C (proline rich coiled-coil 2C)
- BTG1 (BTG anti-proliferation factor 1)
- RPL23 (ribosomal protein L23)
- WWTR1 (WW domain containing transcription regulator 1)
- SPRED2 (sprouty related EVH1 domain containing 2)
- DCBLD2 (discoidin, CUB and LCCL domain containing 2)
- ELL2 (elongation factor for RNA polymerase II 2)
- ARHGAP5 (Rho GTPase activating protein 5)
- PPP2R5E (protein phosphatase 2 regulatory subunit B'epsilon)
- AGFG1 (ArfGAP with FG repeats 1)
- GPAT3 (glycerol-3-phosphate acyltransferase 3)
- HNRNPU (heterogeneous nuclear ribonucleoprotein U)
- SPRED1 (sprouty related EVH1 domain containing 1)
- MAPK8 (mitogen-activated protein kinase 8)
- RASA2 (RAS p21 protein activator 2)
- CHD1 (chromodomain helicase DNA binding protein 1)
- TOP1 (DNA topoisomerase I)
- SETD5 (SET domain containing 5)
- RRAS2 (RAS related 2)
- RPLP2 (ribosomal protein lateral stalk subunit P2)
- ZFAND6 (zinc finger AN1-type containing 6)
- RPS2 (ribosomal protein S2)
- HSP90AA1 (heat shock protein 90 alpha family class A member 1)
- FBXO11 (F-box protein 11)
- ZEB2 (zinc finger E-box binding homeobox 2)
- FAM13A (family with sequence similarity 13 member A)
- RPL37A (ribosomal protein L37a)
- ABTB2 (ankyrin repeat and BTB domain containing 2)
- PTBP2 (polypyrimidine tract binding protein 2)
- SPSB1 (splA/ryanodine receptor domain and SOCS box containing 1)
- PDK3 (pyruvate dehydrogenase kinase 3)
- ELF2 (E74 like ETS transcription factor 2)
- CHIC2 (cysteine rich hydrophobic domain 2)
- IFI44L (interferon induced protein 44 like)
- PRSS3 (serine protease 3)
- USP3 (ubiquitin specific peptidase 3)
- STARD4 (StAR related lipid transfer domain containing 4)
- DTNA (dystrobrevin alpha)
- BNIP3 (BCL2 interacting protein 3)
- BASP1 (brain abundant membrane attached signal protein 1)
- AHR (aryl hydrocarbon receptor)
- DENR (density regulated re-initiation and release factor)
- SET (SET nuclear proto-oncogene)
- B4GALT5 (beta-1,4-galactosyltransferase 5)
- NR3C1 (nuclear receptor subfamily 3 group C member 1)
- ITGA2 (integrin subunit alpha 2)
- ATP13A3 (ATPase 13A3)
- STRN3 (striatin 3)
- STAT3 (signal transducer and activator of transcription 3)
- ARHGAP42 (Rho GTPase activating protein 42)
- PPP2R2A (protein phosphatase 2 regulatory subunit Balpha)
- RPS7 (ribosomal protein S7)
- KIAA1958 (KIAA1958)
- SREBF2 (sterol regulatory element binding transcription factor 2)
- TEX10 (testis expressed 10)
- BZW1 (basic leucine zipper and W2 domains 1)
- PNN (pinin, desmosome associated protein)
- CAB39 (calcium binding protein 39)
- PALM2AKAP2 (PALM2 and AKAP2 fusion)
- ETNK1 (ethanolamine kinase 1)
- USP47 (ubiquitin specific peptidase 47)
- RPL5 (ribosomal protein L5)
- LUZP1 (leucine zipper protein 1)
- TSC22D2 (TSC22 domain family member 2)
- ARID4B (AT-rich interaction domain 4B)
- PCSK5 (proprotein convertase subtilisin/kexin type 5)
- RPS17 (ribosomal protein S17)
- WDR26 (WD repeat domain 26)

Decreased expression (100):
PDE4D, FN1, LOX, ITPR1, ABCA1, USP34, VIM, PSD3, DPYD, GPC6, IGFBP3, SYT1, CDH13, P4HB, TMSB10, DST, CAMK1D, CD55, SEC31A, EXOC4, GRB10, CSGALNACT1, HSP90B1, ETV6, ZCCHC7,
FBN1, MAML2, NDRG1, CDH2, LMAN1, ANKRD28, SOD2, EHBP1, TRIO, ZMYND8, NAMPT, PTGS2, DLG1, AKAP13, MECOM, MAP1B, EGR1, KCNMA1, PHLDA1, ZBTB20, MSRB3, PRKCA, HDLBP, CANX, TTC3,
HERC4, SCD, FNIP1, DDIT3, LRBA, ARF4, NRG1, RBMS3, RERE, KCNQ5, DYNC1H1, ARHGAP24, CALU, PLEKHA5, RAD51B, EIF4G3, NHS, BCAT1, LPP, PKM, COPA, HDAC9, CACNA2D1, MBD5, MAML3,
SUPT3H, CACNA2D3, BPTF, TBC1D5, ABL2, LRRC49, LIMCH1, PAPPA, PRELID2, CXCL8, MYO9A, EEF2, PTPRK, FUT8, SERPINE1, EGFR, PGK1, CUX1, MRPS6, SND1, ATXN1, TBL1X, GFPT1, NF1, IARS1

Gene set: Proglumide_NCI-H1792
Proglumide perturbation in NCI-H1792 cell line (Tahoe Therapeutics)
